Organism: Mus musculus
Source: Enrichr library RNAseq Automatic GEO Signatures Mouse
Set type: genes differentially expressed between conditions of a GEO RNA-seq study

Up-regulated or higher (250):
Zdhhc17, Hycc2, Ptpdc1, Dennd6b, Gk5, Gm44845, St8sia1, Amt, Prickle3, Cdk10, Zfp770, Avpr2, Clcn2, Xndc1, Spice1, Fastk, Gm9978, Kcnip2, Tm7sf2, Mrps17, Zfp692, Pou6f1, Plod3, Plekhg2, Sec31b,
Npb, Mettl28, Cep95, Pik3ip1, Slc16a5, Bach2, Efr3b, Zfp652, Tgfbr3, Mknk1, Cyp2d22, Tmppe, Gm14125, Snapc4, Ikbkb, Kcnh3, Luc7l, Gm12928, Tdg-ps, Stk25, Arhgef1, Stx17, Hid1, Tmc4, Tdg-ps2,
Psd3, Arhgap29, Sp140l2, Fnip1, Rasgrp2, Degs2, Ggnbp1, Rasal1, Sap25, Slc28a2b, Pde1b, 2410002F23Rik, Aqp11, Ptbp2, Slc22a5, Pprc1, Mdc1, Trim47, Uvssa, Carns1, Ms4a6c, Gigyf1, Tnnt2, Cyyr1, Surf2,
Pitpnc1, Metap1d, Nckap5l, Acss1, Mars2, BC005561, Tet3, Cnn3, Gm37102, Fbxl12, Amer1, Lpp, Ulk3, Gm14586, Zfp661, Slc12a7, Yod1, Gm29094, Pan2, Arhgef10, Map4k2, Ypel1, Tmem120b, Ppox, Sema4a,
Adcy6, Dqx1, Gm14542, Hmbox1, Ssc5d, Nle1, Gm42878, AC109138.1, Bcl7a, Abhd14b, Zfp937, Dgke, Ncapd3, Slc17a9, Sec24a, Hdac10, Pou2f1, Clcf1, Gpr146, Ccdc171, Leng8, Aoc2, Plekhn1, Fam193b, Pygm,
Zfp950, Cdk8, A130010J15Rik, Sez6l2, Slc2a4rg-ps, Ms4a2, Mgat4a, Ntn4, Pfkfb2, Gm14391, Gprc5b, Smurf1, Ttll3, Doc2g, Gsg1l, Acrbp, Rbmx, Klhl42, Zfp973, Flt3l, Tmie, Arid3b, Adam1a, Gli1, Klf7,
Snrnp70, B4galt3, Tgfb1i1, Vmn2r96, Rmnd1, Rtkn2, Slc25a27, Ift80, Mtss1, Abhd11, Mettl17, Mst1, Trpc2, Acp6, Baiap2l1, Tmem245, Usp17la, Rcn1, Taf1a, Nup210l, Cars1, Ldhd, 9430015G10Rik, Bmp5, Dcaf17,
Ankrd24, Vamp1, Uckl1, Dnah17, Cmah, Wdr97, Klhl17, Prkab2, Pacs2, H2-Ob, Cd72, Palm3, Slc25a37, Tanc1, Trub1, Zbed6, Acvr1b, Als2cl, Afap1, Lgals4, Mcmdc2, Fbxo43, 1700025G04Rik, Insr, Txk,
Wnk4, Dzip1, Ralgps2, Col20a1, Acap1, Prdm9, Perm1, Sbsn, Trip6, Tarbp2, Zfp1009, Abcc5, Setd6, Tnnt3, Gm13288, Letm2, Slc25a22, Trim39, Tcte2, Il11ra1, Nbeal1, Mib2, Rps2-ps11, Col11a2, Man2c1,
Slc25a23, Lpar3, Prpf39, Cfap96, Ager, Pdk1, Clk4, Msantd2, Tmem63b, Ccdc61, Sp6, Plcb2, Gm20605, Plcxd2, Entrep3, Cgref1, L1cam, Gga3, Nedd4l, Tgfbr3l, Itga10, Dnhd1, Tbx6, Ubp1, Dapk1

Down-regulated or lower (250):
1500009L16Rik, 2900026A02Rik, Abcb1a, Acsbg1, Actg2, Adam8, Adap1, Adora2a, Agpat4, Alcam, Alox8, Angptl2, Antxr2, Aplp1, Arhgap31, Arnt2, Arrdc4, Atf6, Atp2b4, Atp6v0d2, B4galnt4, Baiap3, Batf, Bcl2a1b, Bcl2a1d,
Bmp7, Bmpr1a, C1qtnf6, Cacna1d, Cacna1i, Camk2a, Cc2d2a, Ccl5, Ccr1, Ccr2, Ccr5, Ccr6, Ccr8, Ccrl2, Cdc25b, Cemip2, Cep170b, Ces2c, Chst2, Cldnd1, Clip3, Ccr4, Cobll1, Cpne7, Crmp1,
Csf1, Cst7, Cxcr3, Cxcr5, Cxcr6, Cyfip1, Cysltr2, D430019H16Rik, Dnah7a, Dsp, Dusp14, Ebi3, Eea1, Ehd4, Endod1, Hlf, Epcam, Epsti1, Evi2a, F2r, F2rl1, Fam20a, Fbxw8, Fgl2, Fhip1a,
Frmd5, Gbp2b, Glrx, Gm13328, Gm28438, Gm28661, Gm42674, Gm6637, Gna14, Gna15, Gpr15, Gpr55, Gpr68, Gstt3, Gzmb, H1f0, Hic1, Cpd, Dap, Icam1, Icos, Ifng, Ighm, Igsf9b, Il10,
Il18r1, Il18rap, Il1rl1, Il9r, Irf5, Itga2, Itga7, Itgae, Itgb1, Itpripl2, Kctd17, Kif13a, Klrg1, Lamc1, Lclat1, Lilrb4b, Lpxn, Lsr, Ltb4r1, Maf, Magi1, Map2, Mapk8ip1, Mapre2, Marchf3,
Matk, Matn2, Mid2, Mlkl, Mmp14, Mmp25, Mmp9, Mpp2, mt-Atp6, mt-Atp8, mt-Co1, mt-Co2, mt-Co3, mt-Cytb, mt-Nd1, mt-Nd2, mt-Nd4, mt-Nd4l, mt-Nd5, mt-Nd6, Mtrnr2l7, Myadm, Myo1e, Myo1f, Myo3b,
Naip2, Neu3, Nfil3, Nhsl2, Niban1, Nkg7, Noxa1, Npnt, Nr3c2, Nrbp2, Nrp1, Odc1, Osbpl3, Pcgf2, Pdcd1, Penk, Pglyrp1, Plaat3, Plac8, Plcb4, Plcd1, Plekhb2, Plekhh3, Plscr1, Plxdc1,
Plxnc1, Podnl1, Popdc2, Prdm1, Prr13, Psen2, Ptpn13, Ptpn5, Rab19, Racgap1, Rapgef5, Rilpl2, Rnase4, Rnf125, Rnf128, Rnf19b, Rora, Rorc, RP23-220F20.2, RP23-9C19.1, Rpl19-ps11, Runx2, Ryk, S100a10, S100a11,
S100a4, S100a6, Scart2, Sdcbp2, Sla, Serpina3g, Serpinb1a, Sh2d1a, Slc22a15, Slc39a4, Slc52a3, Slc7a10, Slc9a7, Smim10l2a, Spock2, Srgn, St14, Stk32c, Stx11, Susd2, Synpo, Syt11, Sytl3, Tbx21, Tdg,
Tfam, Tiam1, Tigit, Timp2, Tjp2, Tmem154, Tmprss13, Tnfrsf1b, Tnfrsf8, Tnfsf11, Tnfsf14, Tox2, Trpm6, Tshz2, Tspan3, Ttbk1, Ttc39c, Ubash3b, Unc119, Unc119b, Wfdc2, Xkr6, Zbtb32, Zcchc18, Zdhhc2

Set: Predominant Requirement Mitochondrial Tissue-Resident GSE131883 1
Study: GSE131883
